Gene list: CPC011 VCAP 24H-telmisartan-10.0
Species: Homo sapiens
Database: Enrichr library LINCS L1000 Chem Pert
Set type: genes differentially expressed after treatment with a drug or compound
Resource: https://clue.io/

Up-regulated or higher (15):
ALDOB ARHGAP12 ASB4 CCND1 CORO1A CPNE6 DUSP6 DYNC1LI1 IFT81 IGHM KDM5B KRT4 LSM14A LYRM1 STAT5B

Down-regulated or lower (36):
ABCE1, ABHD2, ADM, ADSL, AIPL1, AKT1, API5, APOE, ATP2A3, ATP5F1D, BBC3, BCAT1, BCS1L, BTBD7, CACNA1I, CARTPT, CCNH, CDKN2D, CRY2, DKC1, EIF3D, GMDS, IKBKB, IL27RA, INF2,
INTS3, KCNA2, KEAP1, KYAT3, MAP1LC3B, PIK3C2B, PTPRF, RAB27A, SMARCA4, SPTAN1, ZNF821
